# CPC017 NPC 24H-am 404-10.0

Organism: Homo sapiens
Source: Enrichr library LINCS L1000 Chem Pert
Set type: genes differentially expressed after treatment with a drug or compound
Resource: https://clue.io/

Up-regulated or higher (101):
- ABI2 (abl interactor 2)
- ADCYAP1 (adenylate cyclase activating polypeptide 1)
- ADH5 (alcohol dehydrogenase 5 (class III), chi polypeptide)
- AGK (acylglycerol kinase)
- AKAP8L (A-kinase anchoring protein 8 like)
- AKAP9 (A-kinase anchoring protein 9)
- ALDOB (aldolase, fructose-bisphosphate B)
- AMZ2 (archaelysin family metallopeptidase 2)
- ANKRD12 (ankyrin repeat domain 12)
- ANXA2P1 (annexin A2 pseudogene 1)
- ANXA2P2 (annexin A2 pseudogene 2)
- ASRGL1 (asparaginase and isoaspartyl peptidase 1)
- ATG12 (autophagy related 12)
- ATG4B (autophagy related 4B cysteine peptidase)
- ATP2C1 (ATPase secretory pathway Ca2+ transporting 1)
- ATRAID (all-trans retinoic acid induced differentiation factor)
- BNC2 (basonuclin zinc finger protein 2)
- BSPRY (B-box and SPRY domain containing)
- BTD (biotinidase)
- C5 (complement C5)
- CACNG4 (calcium voltage-gated channel auxiliary subunit gamma 4)
- CALM3 (calmodulin 3)
- CAPN7 (calpain 7)
- CASKIN2 (CASK interacting protein 2)
- CCL25 (C-C motif chemokine ligand 25)
- CCND1 (cyclin D1)
- CCR3 (C-C motif chemokine receptor 3)
- CD81 (CD81 molecule)
- CDHR1 (cadherin related family member 1)
- CENPC (centromere protein C)
- CLN3 (CLN3 lysosomal/endosomal transmembrane protein, battenin)
- COL19A1 (collagen type XIX alpha 1 chain)
- CREB1 (cAMP responsive element binding protein 1)
- CTF1 (cardiotrophin 1)
- CYLD (CYLD lysine 63 deubiquitinase)
- DDX18 (DEAD-box helicase 18)
- DDX4 (DEAD-box helicase 4)
- DICER1 (dicer 1, ribonuclease III)
- DTL (denticleless E3 ubiquitin protein ligase adapter)
- DVL1 (dishevelled segment polarity protein 1)
- DYNC1LI1 (dynein cytoplasmic 1 light intermediate chain 1)
- EFNA3 (ephrin A3)
- EML3 (EMAP like 3)
- EP300 (EP300 lysine acetyltransferase)
- ERGIC3 (ERGIC and golgi 3)
- ERLIN1 (ER lipid raft associated 1)
- EZH1 (enhancer of zeste 1 polycomb repressive complex 2 subunit)
- FABP5 (fatty acid binding protein 5)
- FNBP1 (formin binding protein 1)
- FOXC2 (forkhead box C2)
- FOXRED2 (FAD dependent oxidoreductase domain containing 2)
- GAA (alpha glucosidase)
- GAPDH (glyceraldehyde-3-phosphate dehydrogenase)
- GPC1 (glypican 1)
- GUF1 (GTP binding elongation factor GUF1)
- HADHA (hydroxyacyl-CoA dehydrogenase trifunctional multienzyme complex subunit alpha)
- HDGFL3 (HDGF like 3)
- HGD (homogentisate 1,2-dioxygenase)
- HNF4G (hepatocyte nuclear factor 4 gamma)
- HOMER2 (homer scaffold protein 2)
- HSP90B1 (heat shock protein 90 beta family member 1)
- HSPH1 (heat shock protein family H (Hsp110) member 1)
- IGHM (immunoglobulin heavy constant mu)
- IL6ST (interleukin 6 cytokine family signal transducer)
- INF2 (inverted formin 2)
- ITGA5 (integrin subunit alpha 5)
- ITGA6 (integrin subunit alpha 6)
- JPT2 (Jupiter microtubule associated homolog 2)
- KCNJ12 (potassium inwardly rectifying channel subfamily J member 12)
- KCNK5 (potassium two pore domain channel subfamily K member 5)
- KLHL21 (kelch like family member 21)
- MAP2K3 (mitogen-activated protein kinase kinase 3)
- MBNL1 (muscleblind like splicing regulator 1)
- MELK (maternal embryonic leucine zipper kinase)
- MPC2 (mitochondrial pyruvate carrier 2)
- NR0B1 (nuclear receptor subfamily 0 group B member 1)
- NR0B2 (nuclear receptor subfamily 0 group B member 2)
- NREP (neuronal regeneration related protein)
- NTRK2 (neurotrophic receptor tyrosine kinase 2)
- NUP214 (nucleoporin 214)
- PHGDH (phosphoglycerate dehydrogenase)
- PMAIP1 (phorbol-12-myristate-13-acetate-induced protein 1)
- PNMA2 (PNMA family member 2)
- POLG2 (DNA polymerase gamma 2, accessory subunit)
- PPCDC (phosphopantothenoylcysteine decarboxylase)
- PTK2B (protein tyrosine kinase 2 beta)
- PXDC1 (PX domain containing 1)
- RBM15B (RNA binding motif protein 15B)
- RNF114 (ring finger protein 114)
- RRP8 (ribosomal RNA processing 8)
- SCCPDH (saccharopine dehydrogenase (putative))
- SH3BP5 (SH3 domain binding protein 5)
- SMC1A (structural maintenance of chromosomes 1A)
- SMNDC1 (survival motor neuron domain containing 1)
- SYNGR3 (synaptogyrin 3)
- TDRD3 (tudor domain containing 3)
- TMCC1 (transmembrane and coiled-coil domain family 1)
- TMEM258 (transmembrane protein 258)
- UBE3B (ubiquitin protein ligase E3B)
- UBQLN2 (ubiquilin 2)
- ZNF586 (zinc finger protein 586)

Down-regulated or lower (69):
- MAPKAPK5 (MAPK activated protein kinase 5)
- TJP1 (tight junction protein 1)
- P2RY14 (purinergic receptor P2Y14)
- FAM149B1 (family with sequence similarity 149 member B1)
- PPP1R13B (protein phosphatase 1 regulatory subunit 13B)
- ABCE1 (ATP binding cassette subfamily E member 1)
- DEGS1 (delta 4-desaturase, sphingolipid 1)
- CASP3 (caspase 3)
- TM4SF1 (transmembrane 4 L six family member 1)
- GABRG2 (gamma-aminobutyric acid type A receptor subunit gamma2)
- CHD3 (chromodomain helicase DNA binding protein 3)
- CALU (calumenin)
- ARHGAP33 (Rho GTPase activating protein 33)
- NPBWR2 (neuropeptides B and W receptor 2)
- DNAJC9 (DnaJ heat shock protein family (Hsp40) member C9)
- DSP (desmoplakin)
- AJAP1 (adherens junctions associated protein 1)
- KYAT3 (kynurenine aminotransferase 3)
- ZSCAN16 (zinc finger and SCAN domain containing 16)
- ERBB2 (erb-b2 receptor tyrosine kinase 2)
- HBB (hemoglobin subunit beta)
- AVEN (apoptosis and caspase activation inhibitor)
- ADCK2 (aarF domain containing kinase 2)
- IFFO1 (intermediate filament family orphan 1)
- ITGB3 (integrin subunit beta 3)
- COL11A1 (collagen type XI alpha 1 chain)
- HMGCS1 (3-hydroxy-3-methylglutaryl-CoA synthase 1)
- ZSCAN12 (zinc finger and SCAN domain containing 12)
- TIMM17B (translocase of inner mitochondrial membrane 17B)
- CNOT3 (CCR4-NOT transcription complex subunit 3)
- CD164 (CD164 molecule)
- RAB27A (RAB27A, member RAS oncogene family)
- IKBKE (inhibitor of nuclear factor kappa B kinase subunit epsilon)
- CDC14B (cell division cycle 14B)
- ATP6V1D (ATPase H+ transporting V1 subunit D)
- KIFBP (kinesin family binding protein)
- EPS8 (EGFR pathway substrate 8, signaling adaptor)
- OXCT1 (3-oxoacid CoA-transferase 1)
- PMPCA (peptidase, mitochondrial processing subunit alpha)
- CHRNA4 (cholinergic receptor nicotinic alpha 4 subunit)
- ST3GAL6 (ST3 beta-galactoside alpha-2,3-sialyltransferase 6)
- CDKN2D (cyclin dependent kinase inhibitor 2D)
- BCLAF1 (BCL2 associated transcription factor 1)
- EGFR (epidermal growth factor receptor)
- GRB14 (growth factor receptor bound protein 14)
- PNLIPRP2 (pancreatic lipase related protein 2 (gene/pseudogene))
- CSGALNACT2 (chondroitin sulfate N-acetylgalactosaminyltransferase 2)
- CCNA1 (cyclin A1)
- TCF12 (transcription factor 12)
- ADAM3A (ADAM metallopeptidase domain 3A (pseudogene))
- AKT1 (AKT serine/threonine kinase 1)
- ELK4 (ETS transcription factor ELK4)
- CDK2 (cyclin dependent kinase 2)
- STAT5B (signal transducer and activator of transcription 5B)
- ADAR (adenosine deaminase RNA specific)
- RARB (retinoic acid receptor beta)
- BTBD3 (BTB domain containing 3)
- FPGT (fucose-1-phosphate guanylyltransferase)
- CNOT8 (CCR4-NOT transcription complex subunit 8)
- CDKL3 (cyclin dependent kinase like 3)
- CCDC81 (coiled-coil domain containing 81)
- CYP1A1 (cytochrome P450 family 1 subfamily A member 1)
- AXIN1 (axin 1)
- CMA1 (chymase 1)
- NR2F6 (nuclear receptor subfamily 2 group F member 6)
- PAFAH1B3 (platelet activating factor acetylhydrolase 1b catalytic subunit 3)
- TGFBR2 (transforming growth factor beta receptor 2)
- CD63 (CD63 molecule)
- BMAL1 (basic helix-loop-helix ARNT like 1)
